Organism: Homo sapiens
Source: Enrichr library LINCS L1000 Chem Pert
Set type: genes differentially expressed after treatment with a drug or compound
Resource: https://clue.io/

Up-regulated or higher (51):
- KDM4A (lysine demethylase 4A)
- HLF (HLF transcription factor, PAR bZIP family member)
- ACAA2 (acetyl-CoA acyltransferase 2)
- CSK (C-terminal Src kinase)
- CYBB (cytochrome b-245 beta chain)
- CARMIL1 (capping protein regulator and myosin 1 linker 1)
- NEU2 (neuraminidase 2)
- PMP22 (peripheral myelin protein 22)
- UTP14A (UTP14A small subunit processome component)
- PWP1 (PWP1 homolog, endonuclein)
- GCAT (glycine C-acetyltransferase)
- ARHGEF3 (Rho guanine nucleotide exchange factor 3)
- TALDO1 (transaldolase 1)
- GULP1 (GULP PTB domain containing engulfment adaptor 1)
- DPT (dermatopontin)
- ESYT1 (extended synaptotagmin 1)
- FBLN2 (fibulin 2)
- APAF1 (apoptotic peptidase activating factor 1)
- ADAM23 (ADAM metallopeptidase domain 23)
- ASMTL (acetylserotonin O-methyltransferase like)
- ATN1 (atrophin 1)
- ARID4B (AT-rich interaction domain 4B)
- SH3BP5 (SH3 domain binding protein 5)
- PSMB10 (proteasome 20S subunit beta 10)
- ATP6V1E1 (ATPase H+ transporting V1 subunit E1)
- ANGEL2 (angel homolog 2)
- EPS8 (EGFR pathway substrate 8, signaling adaptor)
- FAM149B1 (family with sequence similarity 149 member B1)
- MSX1 (msh homeobox 1)
- ETAA1 (ETAA1 activator of ATR kinase)
- ARHGAP19 (Rho GTPase activating protein 19)
- HACL2 (2-hydroxyacyl-CoA lyase 2)
- DDX31 (DEAD-box helicase 31)
- TM4SF1 (transmembrane 4 L six family member 1)
- NPBWR2 (neuropeptides B and W receptor 2)
- ADH5 (alcohol dehydrogenase 5 (class III), chi polypeptide)
- UBQLN2 (ubiquilin 2)
- TANC2 (tetratricopeptide repeat, ankyrin repeat and coiled-coil containing 2)
- ORC1 (origin recognition complex subunit 1)
- SYNRG (synergin gamma)
- RAMP2 (receptor activity modifying protein 2)
- CCKBR (cholecystokinin B receptor)
- IGHM (immunoglobulin heavy constant mu)
- CDC40 (cell division cycle 40)
- TCERG1 (transcription elongation regulator 1)
- FOXI1 (forkhead box I1)
- LSM14A (LSM14A mRNA processing body assembly factor)
- INF2 (inverted formin 2)
- MEST (mesoderm specific transcript)
- PLPBP (pyridoxal phosphate binding protein)
- ARHGAP22 (Rho GTPase activating protein 22)

Down-regulated or lower (33):
ADCK2, AGGF1, ANK1, ANKRD36BP2, ANXA11, AQP1, BAHD1, CACNB1, CALM1, CAPRIN2, CASKIN2, CD2BP2, CDK1, CENPC, EML3, ERBB3, FAM162A, FGF2, GADD45A, GOLGB1, GPRC5B, HFE, IGFBP1, IGFBP2, IGHM,
ITGB3BP, PDIA6, PKLR, PXN, SESN1, SOX4, UBE3B, ZNF586

Set: CPC006 SW948 6H-rottlerin ncgc00025228-11-9.68
